Gene set: CPC006 RMUGS 6H-imd 0354-10.0
Species: Homo sapiens
Database: Enrichr library LINCS L1000 Chem Pert
Set type: genes differentially expressed after treatment with a drug or compound
Resource: https://clue.io/

Up-regulated or higher (70):
WASHC3, GRID2, TCERG1, ASB4, ITGA2B, ADAMTS7, GUF1, OR2B2, ANP32A, CCL25, TRIM13, COL1A1, CDHR1, C2CD5, ADAM11, CA14, CDH3, ADNP2, ERLIN1, CLCN7, ARHGAP28, GRIK1, EIF1AX, ARHGEF18, LAGE3,
ALDH3B2, MNAT1, CA12, RBM15B, AP1M2, ATP2B1, NOTCH1, FOXF1, ICOS, MVB12B, NAXD, NR0B2, C5, CHRDL1, CENPS, ARIH1, CTRB2, DR1, ASAP2, AASS, UBE2C, GTF2H2B, AMDHD2, AGO2, AP2S1,
NR0B1, SKIC2, JUN, JPT2, ARID5A, COPS8, UBR7, HUNK, YME1L1, ENTREP3, KBTBD2, KIF2C, UBQLN2, SMNDC1, CALU, ARID5B, ASRGL1, NUP214, BATF, ADH5

Down-regulated or lower (31):
PNOC, CLN5, DYNC1LI2, AK2, RPA1, ATP6V0A1, GATA3, LST1, NPHS2, NPRL2, ALOX5AP, MELK, ITM2B, MAPKBP1, MAP4K5, NPHS1, GNAI3, PKLR, ELK1, HSPH1, GLRX, VIPAS39, GABRR2, NPEPL1, ALDH4A1,
EVA1B, REEP4, ANK1, CD163, IMPG1, RREB1
